Organism: Homo sapiens
Source: Harmonizome dataset LINCS L1000 CMAP Signatures of Differentially Expressed Genes for Small Molecules
Set type: small molecule perturbation
Association: gene-small molecule associations by differential expression of gene following small molecule perturbation
Measurement: gene expression by L1000 assay

Increased expression (50):
- TECR (trans-2,3-enoyl-CoA reductase)
- DUOX2 (dual oxidase 2)
- CLGN (calmegin)
- ALDOC (aldolase, fructose-bisphosphate C)
- THY1 (Thy-1 cell surface antigen)
- GATM (glycine amidinotransferase)
- ELOVL6 (ELOVL fatty acid elongase 6)
- SLC7A11 (solute carrier family 7 member 11)
- OLFM4 (olfactomedin 4)
- ASS1 (argininosuccinate synthase 1)
- BZW2 (basic leucine zipper and W2 domains 2)
- WIPI1 (WD repeat domain, phosphoinositide interacting 1)
- EBP (EBP cholestenol delta-isomerase)
- SLC2A6 (solute carrier family 2 member 6)
- SLC67A1 (solute carrier family 67 member 1)
- IDI1 (isopentenyl-diphosphate delta isomerase 1)
- LDLR (low density lipoprotein receptor)
- EPHX1 (epoxide hydrolase 1)
- CFB (complement factor B)
- ADD3 (adducin 3)
- PHYH (phytanoyl-CoA 2-hydroxylase)
- PCP4 (Purkinje cell protein 4)
- H1-0 (H1.0 linker histone)
- DHCR7 (7-dehydrocholesterol reductase)
- PRDX2 (peroxiredoxin 2)
- PAK1 (p21 (RAC1) activated kinase 1)
- SPP1 (secreted phosphoprotein 1)
- HMGCS1 (3-hydroxy-3-methylglutaryl-CoA synthase 1)
- DACH1 (dachshund family transcription factor 1)
- INSIG1 (insulin induced gene 1)
- PRUNE2 (prune homolog 2 with BCH domain)
- TST (thiosulfate sulfurtransferase)
- FADS1 (fatty acid desaturase 1)
- ACAT2 (acetyl-CoA acetyltransferase 2)
- SPINK4 (serine peptidase inhibitor Kazal type 4)
- KLF5 (KLF transcription factor 5)
- DHRS2 (dehydrogenase/reductase 2)
- CYP51A1 (cytochrome P450 family 51 subfamily A member 1)
- SATB1 (SATB homeobox 1)
- RGS5 (regulator of G protein signaling 5)
- GBP2 (guanylate binding protein 2)
- 1060P11.3
- RAP1GAP (RAP1 GTPase activating protein)
- ALDH3A2 (aldehyde dehydrogenase 3 family member A2)
- LSS (lanosterol synthase)
- MSMO1 (methylsterol monooxygenase 1)
- SCD (stearoyl-CoA desaturase)
- GPX2 (glutathione peroxidase 2)
- S100P (S100 calcium binding protein P)
- AAMDC (adipogenesis associated Mth938 domain containing)

Decreased expression (19):
EFEMP1, H1-2, MACF1, FASTKD5, PDLIM3, RRM2, POSTN, ORC1, KRT7, LUM, TUBB6, HSP90AB1, SLC43A3, HSPA1A, COL3A1, LIMCH1, AMIGO2, LHX2, MX1

Gene set: BRD-K97274161_N-{2-[benzyl(isopropyl)amino]ethyl}-4-({[(4-methylphenyl)sulfonyl]amino}methyl)benzamide_A549_24.0_h_10.0_um
